Gene set: Rutin (trihydrate)_A498
Species: Homo sapiens
Database: Harmonizome dataset Tahoe Therapeutics Tahoe 100M Perturbation Atlas
Description: Rutin (trihydrate) perturbation in A498 cell line (Tahoe Therapeutics)
Set type: drug perturbation
Association: gene-drug perturbation associations by differential expression of gene following drug perturbation
Measurement: gene expression by RNA-seq

Increased expression (100):
MYH9, SOD2, SPTBN1, SERPINE1, CXCL8, FNDC3B, SMAD3, NRIP1, NRP2, NAV2, ICAM1, CSF1, TRIO, PAX8, APP, HSP90AB1, DENND2B, TNIP1, ANKRD33B, YWHAQ, VCAM1, ABCA1, MSN, ABTB2, LOXL2,
P3H2, FAT1, ARHGAP26, TNFAIP2, FLNA, SEPTIN9, RUNX1, PLEC, AGAP1, G0S2, DDIT4, ITGAV, RNF213, SPAG9, ADAM9, PTPRJ, ADAM17, CENPF, TPM3, ANLN, SP3, ARRDC3, YWHAG, ATP13A3, KCNMA1,
ACTN4, PHC3, GPRC5A, CCL2, HUWE1, ADAR, MYO10, ANKRD11, CRIM1, XPO1, EML4, GNA12, UBR4, GPC6, PPP1R15A, GPR107, OPTN, TOP2A, SEC61A1, RIPK2, BIRC3, YWHAZ, APLP2, BHLHE40, OSBPL3,
KDM6A, SPTAN1, LRRFIP2, GLS2, GOLGA4, LRRC59, CADM1, SLTM, ESYT2, SLMAP, MICAL3, CLTC, LASP1, PCBP2, TM9SF2, HNRNPU, HNRNPA1, UACA, RAD23B, UBQLN1, P4HB, SAMD4A, UGCG, MYO1B, SHB

Decreased expression (100):
- FTL (ferritin light chain)
- ASPH (aspartate beta-hydroxylase)
- GLIS3 (GLIS family zinc finger 3)
- HLA-B (major histocompatibility complex, class I, B)
- FRMD4A (FERM domain containing 4A)
- RPS6 (ribosomal protein S6)
- TMSB10 (thymosin beta 10)
- CP (ceruloplasmin)
- TXNRD1 (thioredoxin reductase 1)
- IGFBP3 (insulin like growth factor binding protein 3)
- SLC7A11 (solute carrier family 7 member 11)
- GAPDH (glyceraldehyde-3-phosphate dehydrogenase)
- VIM (vimentin)
- HSPA5 (heat shock protein family A (Hsp70) member 5)
- EHBP1 (EH domain binding protein 1)
- RPS8 (ribosomal protein S8)
- ACTG1 (actin gamma 1)
- B2M (beta-2-microglobulin)
- TPT1 (tumor protein, translationally-controlled 1)
- GDF15 (growth differentiation factor 15)
- PALLD (palladin, cytoskeletal associated protein)
- GARS1 (glycyl-tRNA synthetase 1)
- ZSWIM6 (zinc finger SWIM-type containing 6)
- INTS6 (integrator complex subunit 6)
- RPL35A (ribosomal protein L35a)
- HMGB1 (high mobility group box 1)
- TSHZ2 (teashirt zinc finger homeobox 2)
- EIF1 (eukaryotic translation initiation factor 1)
- RPLP2 (ribosomal protein lateral stalk subunit P2)
- RPS19 (ribosomal protein S19)
- PFN1 (profilin 1)
- IMMP2L (inner mitochondrial membrane peptidase subunit 2)
- HSPB1 (heat shock protein family B (small) member 1)
- RIGI (RNA sensor RIG-I)
- RPLP1 (ribosomal protein lateral stalk subunit P1)
- MT2A (metallothionein 2A)
- LOC102724023 (glutamine amidotransferase class 1 domain containing 3B)
- RAB2A (RAB2A, member RAS oncogene family)
- RRBP1 (ribosome binding protein 1)
- SP100 (SP100 nuclear body protein)
- IARS1 (isoleucyl-tRNA synthetase 1)
- POTEF (POTE ankyrin domain family member F)
- CTSD (cathepsin D)
- NAMPT (nicotinamide phosphoribosyltransferase)
- RPL34 (ribosomal protein L34)
- AKR1B1 (aldo-keto reductase family 1 member B)
- MTDH (metadherin)
- HLA-C (major histocompatibility complex, class I, C)
- MSR1 (macrophage scavenger receptor 1)
- HSPD1 (heat shock protein family D (Hsp60) member 1)
- FUS (FUS DNA/RNA binding protein)
- LMNA (lamin A/C)
- EIF2S2 (eukaryotic translation initiation factor 2 subunit beta)
- RPL26 (ribosomal protein L26)
- NOP58 (NOP58 ribonucleoprotein)
- OSMR (oncostatin M receptor)
- HSP90B1 (heat shock protein 90 beta family member 1)
- PDLIM5 (PDZ and LIM domain 5)
- RPS5 (ribosomal protein S5)
- TFPI (tissue factor pathway inhibitor)
- RBBP6 (RB binding protein 6, ubiquitin ligase)
- IFI16 (interferon gamma inducible protein 16)
- MAP1B (microtubule associated protein 1B)
- CBX3 (chromobox 3)
- KIRREL3 (kirre like nephrin family adhesion molecule 3)
- CALD1 (caldesmon 1)
- PTMA (prothymosin alpha)
- RPS13 (ribosomal protein S13)
- UGGT2 (UDP-glucose glycoprotein glucosyltransferase 2)
- RPL31 (ribosomal protein L31)
- RPL8 (ribosomal protein L8)
- GNAS (GNAS complex locus)
- RPL37A (ribosomal protein L37a)
- RPL9 (ribosomal protein L9)
- EIF5B (eukaryotic translation initiation factor 5B)
- TBCA (tubulin folding cofactor A)
- RPS24 (ribosomal protein S24)
- WSB1 (WD repeat and SOCS box containing 1)
- CAVIN1 (caveolae associated protein 1)
- XAF1 (XIAP associated factor 1)
- TTC3 (tetratricopeptide repeat domain 3)
- PTH2R (parathyroid hormone 2 receptor)
- OXR1 (oxidation resistance 1)
- RPL12 (ribosomal protein L12)
- LARP1B (La ribonucleoprotein 1B)
- GCLM (glutamate-cysteine ligase modifier subunit)
- RPL28 (ribosomal protein L28)
- SMYD3 (SET and MYND domain containing 3)
- SCD (stearoyl-CoA desaturase)
- RPL7A (ribosomal protein L7a)
- SERF2 (small EDRK-rich factor 2)
- VCL (vinculin)
- RIC8B (RIC8 guanine nucleotide exchange factor B)
- RPS27A (ribosomal protein S27a)
- RND3 (Rho family GTPase 3)
- NAP1L1 (nucleosome assembly protein 1 like 1)
- ZCCHC7 (zinc finger CCHC-type containing 7)
- CADPS2 (calcium dependent secretion activator 2)
- CKAP4 (cytoskeleton associated protein 4)
- LIMA1 (LIM domain and actin binding 1)
